LJP006 A549 24H-AZD-7762-3.33
Homo sapiens, Enrichr library LINCS L1000 Chem Pert

Set type: genes differentially expressed after treatment with a drug or compound
Resource: https://clue.io/

Up-regulated or higher (85):
ABCC3, ADAMTS5, ALDH9A1, AMIGO2, ANXA4, APLP2, APOD, BEX1, BTG2, C1orf115, C1RL, CADM1, CAT, CAV2, CCNG1, CDKN1A, CES1, CHGB, COBL, CPD, CXCL9, CYP3A5, DDB2, DDX3Y, DKK3,
DNAJC6, EGR1, EIF1AY, EPS8L2, F13A1, FDXR, FEZ1, GADD45A, GCLC, GOLGA8H, GSN, GSTA1, H2BC12, HBP1, HLA-DMA, HPGD, INHBB, KDM5D, KLF9, KRT14, KRT17, KRT6B, LAMP2, LDLR, LGR4,
NEBL, NELL2, NNMT, NPR3, NUPR1, OFD1, ORAI3, P4HTM, PBX1, PBX3, PERP, PLXNB2, PROS1, PTN, RASGRP1, RGCC, RNF128, SAT1, SATB1, SCGB2A2, SCPEP1, SELENOP, SERPINB5, SESN1, SNAP25,
SNHG14, SPATA20, STOM, TENT5A, TMT1A, TNFSF10, TPP1, TRAPPC6A, TRIM22, TSKU

Down-regulated or lower (69):
ABCE1, ATAD2, CCNA2, CCNF, CDC25A, CDC6, CDK1, CDK2, CEMIP, CENPA, CENPN, CEP55, CXCL1, CXCL12, DHRS2, DLGAP5, DSCC1, DTL, FEN1, G0S2, GINS2, GRWD1, H2BC8, HAT1, HBB,
HSPH1, IFRD2, KIF18B, KLF2, LBR, LTF, LYZ, MAD2L1, MAPK13, MCM10, MCM2, MCM5, MKI67, MSH2, MUC4, MYBL2, NCAPH, NDC1, NOLC1, NR2F2, NUP85, ODC1, ORC6, PBK, PDGFRA,
PLN, POLE2, PRPF4, PRSS3, RAD51, RFC3, RFC5, RGS2, RRM2, S100A12, SEPTIN11, SHCBP1, SLC5A6, STEAP1, TFAP2B, TK1, UBE2C, VRK1, WT1
